Organism: Homo sapiens
Source: Enrichr library L1000 Kinase and GPCR Perturbations
Set type: genes differentially expressed after knockdown, knockout, mutation or overexpression of the named gene
Resource: https://clue.io/

Up-regulated or higher (300):
LIMK1, WDR55, ASXL1, MAMLD1, EEF1G, NMT1, KRTAP4-7, MPIG6B, RAD21L1, GRIN2C, ART4, MAGEB3, CACNA1I, KCNJ10, FGF22, EMC1, MYCT1, MTOR, PPARA, VPS13D, BTC, TRPC7, TARDBP, EPHA3, GPR37L1,
ZNF81, RER1, LOC257152, OR7A10, GPR25, LGALS13, CDK2, ZNF157, SRRT, MUTYH, KIF24, ATG4B, IFNA8, SETD2, IL17A, CYTH1, FANCC, IKBKB, ZKSCAN5, LMNA, MC1R, CDKL5, ANTXR1, TNP2, SYF2,
LPAL2, NPHP4, FASLG, LRIT1, DHDDS, MECP2, GPC1, POFUT1, DRD3, AMELX, RS1, RBMXL2, GNAT1, TRMT44, RPL7, CMKLR2, PRSS53, PNN, THRA, SNX1, SPATA1, GUCY2F, CACNA1B, ULK4, TAGLN,
FSTL4, ST7L, COPS8, FAM90A1, CEP164, SNRNP200, KCNJ14, TAOK2, TAF7L, PCDHGC3, MTNR1B, TEX12, GNAT2, TLL1, SMG7-AS1, CFAP43, TEDC2, LCMT2, LOC1720, ADRA1A, SLITRK2, GRIK3, RASA3, TMEM39A, IFNA10,
PRMT2, RECQL5, COL8A1, TACR1, MC3R, GABARAPL3, TBX1, IFNA6, NPY2R, CLDN14, TRPM1, C1orf159, DCAKD, GSC2, LOC100507164, ZSCAN32, TIMM10B, LPA, TSFM, RPL11, WRNIP1, AMELY, NPAT, ETV1, SLC38A3,
CHRNB3, TTTY2, ERC1, LCAT, ALK, DCAF4, TFDP3, DCAF13, TNK2, MAPK4, SLC12A4, CDK13, FCN2, XYLB, KCNJ9, CDK11A, CRX, HTR7, MUSK, PAPOLB, USP48, MCM3AP, PHLDB1, ZXDB, SZT2,
KNL1, RHO, CYLC1, FRS3, TEX41, NCKIPSD, HNRNPA3, URB1, LOXL2, PCDHB17P, LILRP2, OPRL1, GPR161, POP1, GRIP1, SPATA31F2P, PGP, PRKN, NELFA, RPS28, LZTS1, PDE7B, KHDC4, CRYBA1, OR1F2P,
MPPED1, ENTPD6, RFPL1, HS3ST3B1, ACOXL, BTN2A3P, ATXN3L, PDCD11, MFAP3, DLGAP1, PDGFB, FCGR1A, TAS2R7, CNTN6, MST1L, FLJ13224, APBA1, FUBP1, EZH1, C5AR2, IFNA2, QTRT2, NRF1, MAP1A, OR2S2,
RXRB, HNRNPA1, SIN3B, KRTAP2-4, SARS2, RARS2, PPP6R3, ADAMTS20, ADPRH, SLC9A7, ZBTB40, LOC100506571, ADORA1, ZNF696, UBE2I, GRIK4, ADAM3A, NSUN7, ERC2-IT1, ACVR1B, CHRNA4, EDRF1, TAF1C, TRAPPC6A, RBBP9,
ACOT11, PPIL2, ALKBH4, RPL10, COLEC10, COPS7B, PTPN21, PPY2P, GLP2R, AVP, ZFTRAF1, PURG, RECQL4, FOXC2, C22orf46P, MMS19, PCDHGA11, LOC100130354, DRD1, TRPC3, HMHB1, JRK, MTNR1A, BPESC1, FAM182B,
PLA2R1, SMPD1, CFAP68, OR7C1, POFUT2, NASP, ZFR2, COL4A3, TP53AIP1, CLDN11, TBX2, TRAPPC10, TNFRSF10D, EXOC7, FXYD7, PRAMEF12, ZNF41, OR2B2, PDCD1LG2, CDH20, SAFB2, CCDC40, VENTXP1, DCLK2, TEX261,
MLL4, GP6, H3C12, CHRNE, RAD51, CEP192, RRS1, TRIM48, DELEC1, C2CD2, TTLL1, DNAJC16, FOXE3, VIM, PTPRJ, KRTAP9-9, RND3, CD28, NEMP1, DDO, SRSF1, MASP1, ACIN1, DNAH2, USP7

Down-regulated or lower (300):
A4GALT, A4GNT, ABCC8, ACKR5, ACP1, ACSBG2, ACTL7A, ADAM2, ADAMTSL4, ADGRG3, ADM2, AGR2, ALPI, AMBN, AMPD3, ANKHD1, ANKRD40, AOC4P, AP3B1, AP4S1, APOE, ARHGEF38, ARID3A, ARK2N, ARR3,
ASH1L, ATG13, ATP4B, ATP6V0A2, AURKC, BRAF, BTF3, BTG4, BTRC, C3orf36, C5orf22, CA5B, CAMK2A, CARD10, CARM1, CCN1, CCNB1, CCNP, CDC42EP2, CDKN2A, CEACAM3, CEBPZ, CEP72, CGGBP1, CHGA,
CHRNA2, CHRNA6, CIITA, CLTA, COL19A1, COMMD10, COPS3, COX10, CPLANE2, CPNE3, CRCP, CRYBA4, CRYBB1, CXCR5, DCAF17, DGCR5, DIPK2B, DKFZP434A062, DNAAF5, DOC2A, DPH5, DPY19L1P1, DRD5, DSCR4, DTX2P1-UPK3BP1-PMS2P11,
DUS2, EEF1A1, EHBP1, ELL, ENTREP3, ERCC4, ERCC6L, ERO1B, EXOC3, EXOC6B, F10, FAM76A, FBXO40, FNDC8, FOXN3-AS2, FRMPD4, GATA2, GCNT4, GEMIN7, GHRHR, GIT2, GJA8, GJB4, GLE1, GNL3L,
GNRH2, GPATCH4, GPR135, GPR27, GPR31, GPR32, GPSM3, GRIP2, GRK3, GSK3A, GTPBP1, GUCA1A, H2BC11, H2BC3, HCFC2, HCG4B, HHLA2, HIPK3, HIVEP3, HNRNPM, HTR1D, IGHG1, IKZF4, IQCB1, IST1,
ITCH, KCNH1, KCNK1, KCNN1, KIAA0586, KIF1C, KIF25, KIR2DL2, KLHL35, KLHL36, KLHL7, KLK13, KRT19P2, KRT83, KSR1, LAMC3, LAMTOR5, LDB3, LGALSL, LIN7B, LINC01565, LINC01587, LOC441601, LOXL3, LRAT,
MADCAM1, MAST2, MCM9, MED27, MMP25, MMP26, MRPL52, MRPS10, MRTFA, MSH3, MTMR10, MTMR3, MUC8, MVK, NAA35, NAALAD2, NDST4, NECTIN1, NENF, NEU3, NF1, NOS1, NR6A1, NUP155, NUP205,
NXPH3, OAZ3, OBP2A, OCM2, ODAD2, OR10H3, OR11A1, OR1D2, OR1F1, OR7A5, OR7C2, OSBPL10, OTUD7B, P2RX2, P2RY6, PADI4, PCDHA2, PCDHA5, PCDHA9, PCSK6, PCYT1B, PEX13, PEX19, PHC3, PIAS2,
PIP5K1A, PKDREJ, PKP3, PMFBP1, POLR2D, POM121L2, POU1F1, PPM1A, PRKG2, PRM1, PROP1, PRORP, PRPH2, PRPSAP2, PSMA1, PTGER1, QSER1, RAB3GAP2, RABGGTA, RAN, RASGRF1, RBM26, RBM34, RFX3, RHEB,
RIMS2, RNF122, RPGRIP1, RPL18, RPS3A, SCAND2P, SCAPER, SDK2, SENP5, SH2D3A, SH3GL1, SKP2, SLC14A2, SLC30A5, SLC4A1AP, SLC6A5, SLC7A4, SLC9A3, SMAD9, SMAP1, SP4, SPART, SPATA6, SPG21, SPINT3,
SSUH2, SSX7, STRN, STX17, SYN2, SYNGR4, TBCE, TCP10L, TEAD1, TFIP11, THOC5, TIAM1, TMEM156, TMEM238L, TMEM74B, TNK1, TNNI3K, TP53I11, TPSG1, TRAF6, TRAFD1, TRIM23, TSHB, TSSK2, TTC12,
TUB, TUBA3C, UNC13A, USP2, USP32, USP39, VAMP4, VPS54, WASL, WIF1, WRAP53, XCR1, XPNPEP3, XPO4, ZCCHC4, ZFR, ZIM2, ZNF221, ZNF254, ZNF264, ZNF484, ZNF710, ZNF821, ZNRF4, ZSCAN2

Gene list: MAPK3 knockdown 96h HA1E
